Gene list: CPC012 HCC515 6H-BRD-A63583287-10.0
Species: Homo sapiens
Database: Enrichr library LINCS L1000 Chem Pert
Set type: genes differentially expressed after treatment with a drug or compound
Resource: https://clue.io/

Up-regulated or higher (85):
- ABI2 (abl interactor 2)
- ADD3 (adducin 3)
- ADRA1A (adrenoceptor alpha 1A)
- AGPAT2 (1-acylglycerol-3-phosphate O-acyltransferase 2)
- AKAP13 (A-kinase anchoring protein 13)
- AKAP8L (A-kinase anchoring protein 8 like)
- ALDOB (aldolase, fructose-bisphosphate B)
- AMZ2 (archaelysin family metallopeptidase 2)
- APEH (acylaminoacyl-peptide hydrolase)
- ARFRP1 (ARF related protein 1)
- ARHGAP35 (Rho GTPase activating protein 35)
- ARHGEF3 (Rho guanine nucleotide exchange factor 3)
- ATP9B (ATPase phospholipid transporting 9B)
- BBLN (bublin coiled coil protein)
- BBS4 (Bardet-Biedl syndrome 4)
- BBX (BBX high mobility group box domain containing)
- BHMT (betaine--homocysteine S-methyltransferase)
- BSPRY (B-box and SPRY domain containing)
- C2orf68 (chromosome 2 open reading frame 68)
- C5 (complement C5)
- CCHCR1 (coiled-coil alpha-helical rod protein 1)
- CCL25 (C-C motif chemokine ligand 25)
- CD44 (CD44 molecule (IN blood group))
- CD81 (CD81 molecule)
- CDADC1 (cytidine and dCMP deaminase domain containing 1)
- CDC14B (cell division cycle 14B)
- CENPN (centromere protein N)
- CEP97 (centrosomal protein 97)
- CLEC16A (C-type lectin domain containing 16A)
- CLN3 (CLN3 lysosomal/endosomal transmembrane protein, battenin)
- CLOCK (clock circadian regulator)
- COPZ2 (coat protein complex I subunit zeta 2)
- CORO1A (coronin 1A)
- CYLD (CYLD lysine 63 deubiquitinase)
- DCAF11 (DDB1 and CUL4 associated factor 11)
- DCLK1 (doublecortin like kinase 1)
- DICER1 (dicer 1, ribonuclease III)
- DNAI2 (dynein axonemal intermediate chain 2)
- DOCK6 (dedicator of cytokinesis 6)
- DRD1 (dopamine receptor D1)
- ELK4 (ETS transcription factor ELK4)
- EN1 (engrailed homeobox 1)
- ENPP1 (ectonucleotide pyrophosphatase/phosphodiesterase 1)
- EPS8 (EGFR pathway substrate 8, signaling adaptor)
- EPS8L1 (EPS8 signaling adaptor L1)
- EXOSC5 (exosome component 5)
- FOXC2 (forkhead box C2)
- FSTL3 (follistatin like 3)
- GHITM (growth hormone inducible transmembrane protein)
- GNA15 (G protein subunit alpha 15)
- GNAS (GNAS complex locus)
- HADHA (hydroxyacyl-CoA dehydrogenase trifunctional multienzyme complex subunit alpha)
- HCG4B (HLA complex group 4B)
- HLF (HLF transcription factor, PAR bZIP family member)
- HLTF (helicase like transcription factor)
- HSP90B1 (heat shock protein 90 beta family member 1)
- HSPH1 (heat shock protein family H (Hsp110) member 1)
- IGHM (immunoglobulin heavy constant mu)
- IL6ST (interleukin 6 cytokine family signal transducer)
- KLF3-AS1 (KLF3 antisense RNA 1)
- MMP1 (matrix metallopeptidase 1)
- NMT1 (N-myristoyltransferase 1)
- NPBWR2 (neuropeptides B and W receptor 2)
- NREP (neuronal regeneration related protein)
- PHGDH (phosphoglycerate dehydrogenase)
- PKLR (pyruvate kinase L/R)
- PLXDC1 (plexin domain containing 1)
- PLXNA1 (plexin A1)
- PMP22 (peripheral myelin protein 22)
- PNLIPRP2 (pancreatic lipase related protein 2 (gene/pseudogene))
- PTK2B (protein tyrosine kinase 2 beta)
- RETREG2 (reticulophagy regulator family member 2)
- REX1BD (required for excision 1-B domain containing)
- RFC2 (replication factor C subunit 2)
- RITA1 (RBPJ interacting and tubulin associated 1)
- RPL18 (ribosomal protein L18)
- SIKE1 (suppressor of IKBKE 1)
- SOX11 (SRY-box transcription factor 11)
- SYNGR3 (synaptogyrin 3)
- TBKBP1 (TBK1 binding protein 1)
- TMCO1 (transmembrane and coiled-coil domains 1)
- TMEM258 (transmembrane protein 258)
- UTP14A (UTP14A small subunit processome component)
- WASHC3 (WASH complex subunit 3)
- ZNF586 (zinc finger protein 586)

Down-regulated or lower (48):
BTF3P11, DYRK1B, ANAPC5, LOC100505650, APOBEC1, FOXM1, PTPN13, GLRA2, EN2, CAPN9, TBP, GOLPH3L, GNL3L, BCKDHB, PPP2R5D, AGK, CDK9, ZFAND5, OR10J1, P2RY13, MAPKAP1, IGF2BP2, CXCR5, CDC42EP4, BAZ2A,
CUL9, POU4F2, CEP57, SEC23A, ERBB2, CAND2, CDK10, LARP1, PPID, UGDH, ADA, ECEL1, CARTPT, GATA1, IQCH, ASAP2, PRPF18, UCP3, PCLAF, RRP1B, PPFIBP2, KLHL23, BTBD7
